Organism: Homo sapiens
Source: CM4AI KOLF21J CRISPRi Gene Perturbation Atlas, Harmonizome

Up-regulated genes (331):
CRIP1, MBD1, C20orf202, EYA4, HCRTR1, OPTC, ANGPTL1, EXTL1, IFI27, MARCHF7, DACT3, NOTCH2NLA, ZNF22, COL6A5, C19orf38, JCHAIN, CD86, CATSPERZ, NT5E, MIP, TMEM204, CRB1, ZNF831, MTMR11, CHRNB4,
WDFY4, OR2A7, SAMD11, TMPRSS13, TRPV6, CSTL1, PFN4, PHF3, PABIR2, SQOR, EBAG9, PCDHB14, HTR1B, TRIM68, BLK, PCDHGA11, SLCO2B1, LOC122526780, OASL, HRG, SPRR2A, NXPH4, BTC, H2BK1, VAV1,
VTCN1, POP5, BTNL3, BST1, CCNB3, NTSR2, EGFL6, GABRG1, SLC22A7, TIGIT, CER1, MDGA1, CD8B, EGR2, NPNT, PCDHB9, EIF4E1B, GDE1, GLRA3, GAPDHS, FUZ, CPHXL, OR2D3, MINAR1, HMX1,
NCS1, LTB4R, MRC1, CRIP2, GOLGA6L4, SYTL4, POTEF, GRN, SCN3A, TOR1A, NRSN1, FGF6, C22orf23, TRIML1, TCAP, DRC12, ARF6, FOXP4, PIEZO1, TTLL2, ATF4, FMO3, GLIPR1L1, MYOT, FOXRED2,
CAMSAP2, CLHC1, FMO2, PVALEF, PTPN22, SELENBP1, TSSC4, CNTNAP4, TEX53, UNC93A, IFIT1B, NLRP7, USP50, BSND, MYO18B, GPRC5A, CYP2E1, MAP3K6, PARP10, ADAM29, PHEX, MYOM2, CCDC154, OR2F1, SRD5A1,
BMP8A, FRMPD1, HEPHL1, ADAM7, VWF, RTBDN, XRCC4, C1QL3, TCF23, CMAS, CFAP221, PTGER3, DIRAS1, MBOAT4, PRRT4, C8orf90, CC2D2B, CHRNB3, NXF2, RABGEF1, PRKD1, HTD2, MAPK1, CSNK2A2IP, CHIT1,
CGA, EPHA3, EMCN, PNMA8A, UGT1A8, PAG1, NT5C1B, C2orf78, CLMN, PCNX1, OTOP1, ATP5F1C, SPRN, FAM153A, ASB6, LRRC49, AZU1, PCDHA3, IRX1, EFCAB12, DNAJB5, SLITRK5, LIPH, PTGFRN, APLN,
CNTN3, STRC, CPB2, TMEM121, GATA1, TP53, ZAR1, BARX1, SHD, TTR, CDH17, NOTO, LOC124900192, ASPDH, FNDC11, RALBP1, FZD9, AHNAK2, RGPD8, ACSL6, C18orf63, KLLN, RDH8, FANCL, TCP11,
CEBPA, B3GNT8, GLB1L, DBN1, PKP1, PLCD4, UNC5CL, C8orf74, B3GNT9, SLC6A1, OR9H1, CDHR5, CA7, MUSK, SCN10A, ARHGEF33, PCDHGB1, MYBBP1A, ERICH6B, SLC4A9, CARD16, C1orf174, TRIM5, SHE, GZMM,
CNTD1, KPNB1, CFLAR, PTPMT1, ISM2, KCNH4, LTBP2, ENPP6, EMP1, TFG, LRRC59, MLANA, AOC3, NAT9, LTB, CHRNG, GABRR3, FIMP1, FOXC2, ADH5, MAFA, NTN5, PAM, TAFA3, ERN2,
SIPA1L1, ENPP3, NXPH3, HAUS5, UBE2QL1, KCNF1, TREH, GAGE10, HHLA2, ADAM19, ATRAID, FBXO17, TAPBPL, MYO7A, UCKL1, SOX1, DAO, CYP2J2, INMT, SNPH, FAM178B, PROM1, CLEC4A, AZIN1, IZUMO3,
HIC2, ZNF703, BTNL8, TRHR, TALDO1, ANKS4B, ARHGAP40, BTBD19, AVP, TTC36, NPAP1, GPR19, ARMC12, DSC1, RAB43, ZBTB1, DHRS9, CSAG3, PPP2R5D, OR6A2, GPR161, PCDHAC2, SPRR1B, FRMD7, TMEM154,
OR4M2, MMP21, SLC25A21, KCNJ15, RAD54B, PPP1R3A, C16orf96, MYH13, ZNF843, CFAP54, AKR7L, HKDC1, GOLGA7B, CLEC4G, ARID3C, PAX8, WDR38, TDP1, CATSPER3, ELF4, HBA2, ZNF436, SERPINI2, PTDSS2, KBTBD6,
SLC46A2, LCA5, CFAP144, KRT222, ASAH2, PFKFB1

Silenced gene: RALB
